GSE232624 4 V 2 ETHANOL HUMAN
Homo sapiens, Enrichr library RummaGEO DrugPerturbations 2025

Study: GSE232624
Set type: genes differentially expressed after treatment with a drug or compound
Resource: https://rummageo.com/

Up-regulated or higher (103):
CTSC, LYPD6, PKMYT1, KLHL2, ARHGDIA, LIN28A, VARS1, EED, TRAPPC11, NUSAP1, PRAG1, MAP7, FAM20A, PDZD2, SLC29A1, COL1A2, FBLN1, IGF2, TIMP1, FZD7, SS18L1, DNMT3B, RFXAP, METTL23, SRFBP1,
CCNG2, NDOR1, IGFBP5, TDRD3, CERS6, DYNLT2B, LZTR1, SRSF9, PPDPF, ANKS1A, ZNF184, KIFC1, ENPP2, CCDC169, H1-4, DUSP8, ST20-MTHFS, PMFBP1, TRIM45, LIN9, SHKBP1, STK26, KRTAP1-5, LIMA1, OR8H2,
HEATR5B, TXNDC5, AASDH, TRIM63, VKORC1, IDH3G, ZBTB18, DHX37, IPO4, KMO, ENGASE, PLXNB2, WDR83OS, FARSA, H1-0, MRPL37, LOXL2, HMMR, CPSF7, LAPTM4A, PSG5, MAOA, CACNB1, SLC9A1, SCGB1D1,
PARP3, SLBP, TAGLN, ESYT1, ENPP4, CHMP7, RHOG, ZNF280C, GID4, HECTD2, B4GALT2, FIGNL1, SLC6A8, BAIAP2, SALL1, SDHC, LOXL3, CRTC3, VPS26B, CTPS2, VMA22, AFAP1L1, ZNF23, TSPAN33, ZNF93,
MEGF6, SMIM20, LSM14B

Down-regulated or lower (6):
- OTUD5 (OTU deubiquitinase 5)
- TBC1D19 (TBC1 domain family member 19)
- SRGAP2 (SLIT-ROBO Rho GTPase activating protein 2)
- C20orf203 (chromosome 20 open reading frame 203)
- PRRT1B (proline rich transmembrane protein 1B)
- NME7 (NME/NM23 family member 7)
